Organism: Homo sapiens
Source: Enrichr library LINCS L1000 Chem Pert
Set type: genes differentially expressed after treatment with a drug or compound
Resource: https://clue.io/

Up-regulated or higher (72):
- ACSF2 (acyl-CoA synthetase family member 2)
- ALDH1A3 (aldehyde dehydrogenase 1 family member A3)
- ANKRA2 (ankyrin repeat family A member 2)
- TAF7L (TATA-box binding protein associated factor 7 like)
- PTN (pleiotrophin)
- EMILIN1 (elastin microfibril interfacer 1)
- ZWINT (ZW10 interacting kinetochore protein)
- TFCP2 (transcription factor CP2)
- ATP6V0A1 (ATPase H+ transporting V0 subunit a1)
- WASHC3 (WASH complex subunit 3)
- CNPPD1 (cyclin Pas1/PHO80 domain containing 1)
- TSR3 (TSR3 ribosome maturation factor)
- DECR2 (2,4-dienoyl-CoA reductase 2)
- CARD8 (caspase recruitment domain family member 8)
- ITGBL1 (integrin subunit beta like 1)
- CLEC10A (C-type lectin domain containing 10A)
- OTOF (otoferlin)
- ARHGAP28 (Rho GTPase activating protein 28)
- KIF18B (kinesin family member 18B)
- ZXDC (ZXD family zinc finger C)
- SND1-IT1 (SND1 intronic transcript 1)
- PRY (PTPN13 like Y-linked)
- PIGF (phosphatidylinositol glycan anchor biosynthesis class F)
- CLDND1 (claudin domain containing 1)
- LIMK2 (LIM domain kinase 2)
- RENBP (renin binding protein)
- MACF1 (microtubule actin crosslinking factor 1)
- GAS2 (growth arrest specific 2)
- ZWILCH (zwilch kinetochore protein)
- APEH (acylaminoacyl-peptide hydrolase)
- DERA (deoxyribose-phosphate aldolase)
- KAT7 (lysine acetyltransferase 7)
- IMPG1 (interphotoreceptor matrix proteoglycan 1)
- NRG1 (neuregulin 1)
- ULK2 (unc-51 like autophagy activating kinase 2)
- LOX (lysyl oxidase)
- FGA (fibrinogen alpha chain)
- GNL3L (G protein nucleolar 3 like)
- AKIRIN2-AS1
- ASAP2 (ArfGAP with SH3 domain, ankyrin repeat and PH domain 2)
- NOP14-AS1 (NOP14 antisense RNA 1)
- TCF12 (transcription factor 12)
- CLDN7 (claudin 7)
- CLCNKB (chloride voltage-gated channel Kb)
- CD68 (CD68 molecule)
- ARHGEF10 (Rho guanine nucleotide exchange factor 10)
- KHDRBS3 (KH RNA binding domain containing, signal transduction associated 3)
- COIL (coilin)
- TANK (TRAF family member associated NFKB activator)
- ENTPD4 (ectonucleoside triphosphate diphosphohydrolase 4)
- NPRL3 (NPR3 like, GATOR1 complex subunit)
- TFEB (transcription factor EB)
- IFT122 (intraflagellar transport 122)
- DYRK2 (dual specificity tyrosine phosphorylation regulated kinase 2)
- NR4A1 (nuclear receptor subfamily 4 group A member 1)
- KIF17 (kinesin family member 17)
- MBNL1 (muscleblind like splicing regulator 1)
- NPM1 (nucleophosmin 1)
- CBFA2T2 (CBFA2/RUNX1 partner transcriptional co-repressor 2)
- ITGB1 (integrin subunit beta 1)
- SPATA6 (spermatogenesis associated 6)
- NPM3 (nucleophosmin/nucleoplasmin 3)
- PPP6R1 (protein phosphatase 6 regulatory subunit 1)
- EZR (ezrin)
- HOOK2 (hook microtubule tethering protein 2)
- SHTN1 (shootin 1)
- TIMELESS (timeless circadian regulator)
- TG (thyroglobulin)
- ZXDB (zinc finger X-linked duplicated B)
- ADO (2-aminoethanethiol dioxygenase)
- ASMTL (acetylserotonin O-methyltransferase like)
- AKR1A1 (aldo-keto reductase family 1 member A1)

Down-regulated or lower (154):
ARHGAP25, PIN1, ATF5, EIF4B, EDEM1, DAPK2, ZNHIT6, PRAMEF11, RAB4A, CREBBP, FLT1, DENR, USP7, ACTB, ADM, IFI44L, CCDC40, ASIC2, EWSR1, ZNF783, ZDHHC6, HLA-DRA, MELK, DDR1, BACE2,
AAK1, APMAP, DCPS, ACTC1, INPP1, ANK2, FGFR2, EBF2, ALMS1, ACAT2, CHEK1, CPNE3, ASPM, ZNHIT2, POLE2, HMGCR, SOX11, ZZEF1, TMCO1, BIN1, COASY, RETREG2, FBN1, CCDC33, LOC100508797,
PPIL2, YJU2, ENPP1, AKT3, EYA2, FBXO9, EIF1AX, CD6, F9, ALDH7A1, PGRMC1, EBNA1BP2, ZNHIT3, CORO1A, H4C4, DCP1A, STX1A, MTCL1, CAPRIN2, GDF10, SMIM7, FAM53B, FMO2, STMN1, OPLAH,
HEY1, RECK, ZSCAN16, EBP, CRY2, CDH2, GAR1, SGF29, DUSP4, CHD3, SCNN1A, CCL16, CD7, CYLD, MRPS16, ADCY9, ALX1, EXTL1, CREBZF, HSPH1, ZNF79, CHRNG, CNOT8, AMIGO2, TMEM230,
ZSCAN12, CCL13, PLXND1, MAPKAPK5, GABRB3, PIK3C2B, AP1S2, CDC14B, ATP2B1, ZRSR2, SMARCA4, DNTTIP2, CCHCR1, CLN3, LSR, CNOT3, CLDN18, MTMR1, BHLHE40, METRN, DMPK, RRN3, INPP4A, DBP, TPD52L2,
SCP2, COTL1, ATP9A, ZNF586, BMAL1, FLNA, CLCN6, NRCAM, CCDC15, FBRS, ARID1A, OTUB1, APPBP2, HDAC1, RRP12, ERG, ARMH3, CISD1, NALF2, EPOR, GFI1B, KHDC4, CHD5, DNASE2, ABCC8,
FAM184A, AP1S1, ABR, DAXX

Gene set: CPC008 A375 24H-ncgc00241435-01-10.0
